# MRPS10

Organism: Homo sapiens
Source: CM4AI KOLF21J CRISPRi Gene Perturbation Atlas, Harmonizome

Up-regulated genes (240):
PCDHA8, LCN2, STOX2, SPATA31H1, SPNS3, WAS, PCDHA7, FOCAD, EPO, EPX, DNASE1L2, SMTN, MSX1, SCEL, ZNF91, SARS1, GBA3, KCNV1, MRC1, VN1R1, HASPIN, SPRR2F, IGFL4, TMEM222, SMIM28,
ATP13A1, PRR29, F5, THEM5, MMP15, TSGA13, RPS23, RPL10, DNAJC28, RNF17, TAS1R1, MYOZ1, NR2C2AP, NXPE2, LOX, PDE8A, ZNF606, RRH, CHRDL2, ASPSCR1, PHOSPHO1, TAS2R13, RPL24, RPS7, OR9Q1,
SOST, AGTR1, PDCL2, PIK3CB, TPPP3, CXCL14, RIPPLY2, GP1BB, GH1, C1QTNF7, GMFG, GLRA3, PROM2, LGALS4, SPATA22, TCIM, GTPBP6, ARG1, KCMF1, RAD9B, CYP4F12, SELENOK, CHPT1, TYROBP, ERVW-1,
MAD2L2, HMX3, FAM110D, SERPINB11, NUTM2A, CARMIL3, EMCN, SLC4A7, CLDN5, CR2, FAIM2, H2BC10, NPIPA8, P2RX2, OTOF, MACC1, UBE2QL1, TENT5D, ALG11, HERC4, SPINK4, AIP, ZSCAN4, VSIR, TMEM270,
WDPCP, RNASEH1, CCN5, DNAJC5G, TNFRSF19, FAM131C, TSPAN17, CYB5D1, MMP12, SUSD2, GOLGA8T, ANKRD30B, TMEM68, SLC38A3, FRAS1, ASGR2, TTC24, LRRC25, SCN10A, SIM1, MAP1LC3C, SGK2, HSPA12A, GOLGA6L4, HCN1,
IZUMO3, TM4SF4, TMEM156, RPS21, OR52E8, ARMCX5-GPRASP2, IL33, ZBTB2, NKD2, IWS1, HYPK, FAM178B, CHAMP1, SLC7A9, POU3F4, C1GALT1C1L, ZNF17, HTRA4, KLHL36, TRPV2, GCSAML, GALNT5, MRTO4, SLC6A3, CD8A,
TSPAN32, VSTM2L, IDH3G, SLC7A2, GSTT2B, HSPB6, SIRAL2, RPS20, VCF2, OR6C74, MAPK6, CNTNAP1, C9orf40, TBC1D28, LRRC37A2, RNF11, CHRND, RPA4, FLRT3, SLC9C2, NFATC4, SLC9A9, TIGD3, FLI1, TBX22,
NCF4, MUC22, GPR63, LAMB3, PICALM, TRPM5, ABO, IZUMO1, OR52N2, MTTP, VEGFD, KCNN3, GP1BA, ADH6, ESYT2, LPIN1, NOXO1, WNT7B, TBCK, MTREX, STX16, C2CD4B, KDM1A, TF, SIAH3,
DTX3, AGBL2, CD68, COPS6, GNG5B, APBB1IP, PBOV1, BTK, LDHC, GPR162, RPL36, SLC11A2, NAT16, RARRES2, RPS12, ST13, ACTMAP, IDUA, RPL37A, GNA14, CEACAM6, SLC38A6, ALDH3B1, XYLT1, RPS17,
CPHXL2, SMR3B, CFAP276, MS4A4A, CRYGB, RERGL, GC, GGT5, PTPRQ, EFCAB9, GADL1, CFHR4, SMPDL3B, AK9, MAP4K3
